Organism: Homo sapiens
Source: Harmonizome dataset NIBR DRUG-seq U2OS MoA Box Gene Expression Profiles
Set type: drug perturbation
Association: gene-drug perturbation associations by differential expression of gene following drug perturbation
Measurement: gene expression by RNA-seq

Increased expression (1):
- SLC16A9 (solute carrier family 16 member 9)

Set: BF-12-AC65_1uM
Dose=1uM, ACAT Inhibitors (Novartis)
